# CPC006 AGS 6H-mw-a1-12-10.0

Organism: Homo sapiens
Source: Enrichr library LINCS L1000 Chem Pert
Set type: genes differentially expressed after treatment with a drug or compound
Resource: https://clue.io/

Up-regulated or higher (91):
AASS, ACO2, ACSBG1, AGK, AHCYL2, ANKRA2, AP1M2, APBA1, APRT, AQP1, ARHGAP35, ATP2C1, ATP6V1C1, AURKA, BNC2, BSPRY, C11orf71, CAPZA2, CARMIL1, CASP6, CBX6, CCDC59, CCNB1, CD86, CD8A,
CDC40, CENPS, CEP72, CEP85, CHD8, CTBP2, CTTN, DDX10, DDX31, DICER1, DKK3, DMPK, DSG2, EED, ERGIC3, ESR1, FAM107A, GBE1, GMCL1, GNAS, GPR22, GYG2, HEMK1, HERC6, HSP90B1,
HSPB1, HSPH1, IER3IP1, INHBE, ITPR1, JPT2, KCND3, KCNJ12, KERA, KIF2C, LST1, MELK, MOG, MYLK, NFIB, NOC2L, NPRL3, NREP, NUP214, P2RY13, PAPPA2, PHGDH, PRCP, PRPF18, PTPRF,
REEP5, RPAP1, SH3BP5, SORBS3, SYNGR3, TALDO1, TANC2, TCERG1, TCF12, TNFAIP8, UBE3B, ZBTB3, ZNF586, ZNF821, ZNF83, ZNF862

Down-regulated or lower (56):
PSMB10, GNAI3, HAVCR1, ARHGEF12, CMPK1, WNT7A, APOOL, PLD1, IRF5, RAB11FIP2, AMOT, NPHS2, API5, EPS8L1, ID2, BCKDHB, FGA, NPAS2, ATF7IP, CTNNA1, ZNF10, YRDC, NPR2, AFF1, FAM163A,
CASKIN2, DNAJC4, ADK, HGF, WSB2, ANK1, PHC1, ERVMER34-1, RETREG2, ERBB2, TIPARP, SGCB, GNL3L, CPNE3, IPO7, IL16, NMT1, IL13RA1, ADRA1A, ADCY2, EDA2R, IDUA, SASH3, EIF4ENIF1, BTF3,
MFNG, GNA15, REEP4, KCND2, EID1, EMC7
